Silenced gene: ZSCAN1
Species: Homo sapiens
Database: CM4AI KOLF21J CRISPRi Gene Perturbation Atlas, Harmonizome

Up-regulated genes (274):
C1QTNF9, CASQ1, NIPAL4, TMEM62, XKR7, IL9R, DLX4, PPFIA2, TAS2R3, HDHD2, ZNF584, MRGPRE, TEX55, RSRC2, MICA, ACE2, GPR83, LDB3, LPA, DLK1, KLHL33, EPX, SETSIP, DIPK1C, AQP8,
SLC6A13, IQUB, ARMC12, GRAP2, MEGF9, C20orf144, IVNS1ABP, SLC36A3, HHIPL2, SPMIP7, GALNTL5, SLC26A1, ZNF737, TERF2, C22orf42, CCDC122, CBLN1, TMEM120B, OR13A1, MINAR1, SFTA2, CDS2, CD27, HLF, SLC30A2,
ZNF623, WFDC13, POLM, RSPO1, PPP1R12A, PEAK3, CRYBB2, WNT11, GOLGA6B, HNRNPD, LRRC72, IRX1, RAB40A, GRXCR1, TDRD3, IZUMO3, PRADC1, CTXND2, OR2AG1, RPL18, RAB40AL, GOLPH3L, CFHR4, PKHD1L1, PNMA5,
PPBP, TOPBP1, CDK8, DNAAF8, SLC5A1, ADRA1B, UHRF2, PTGS1, LYNX1, TMEM97, FAIM2, KIF19, FXYD3, FRK, NPIPA9, UNK, ERG28, CLDN10, FMO3, PLAAT2, BLID, ZNF791, IGFBP3, KLF2, PRPF38B,
SELPLG, KDELR2, DUSP5, A1CF, DHODH, KLHL31, C7orf57, FGF5, CLDN34, G6PC1, PCDHB10, CNN3, H2AC1, CABP4, TMEM179, ARR3, RIMBP2, ZBTB16, IER5L, PLN, CRYBB3, SLC25A45, RNF17, VCAM1, FOXN4,
SRSF11, PGLYRP2, KLRK1, HNF4A, SEC23B, NPAS4, SLITRK6, CHAD, NDST4, ODAPH, SPMIP11, OIT3, KIF4B, LBX2, EPHX4, IL31RA, SPAAR, LMX1B, CNTN6, TRPM1, ITGB1BP2, SPIN2A, WDR3, KRT15, LHX8,
MGP, TP53TG5, SUPT20H, FGF21, IL22RA2, C3orf80, PGK1, SYTL4, SUMO2, OR13D1, NPR3, UBXN7, MYO7B, LITAF, MCM3, SLC6A12, CMTM5, ENDOU, FPR1, AMDHD1, SPINK13, GREB1L, GZF1, RNASE11, MAP7D3,
CDH8, NAPSA, OR10A2, DBH, GGA3, GFI1B, GDF10, PHF24, GBX2, POPDC2, ENPP1, PIK3R6, VWA3B, CKM, C18orf32, C7orf33, SLC30A3, CENPH, S100A5, SPDYE4, ADCY4, TXNDC8, SPINT4, TMEM229A, ARHGAP36,
TBX21, CCDC169, CCN5, GLYAT, ZNF32, TINCR, SELL, TEKT1, NFATC1, IL33, TAMM41, SLC25A34, RNASEL, LHX5, ENTPD3, GATA6, ADAMTS12, AIFM3, DNAAF1, EVI2A, CDH22, ABHD10, TLR5, HIP1R, SSR1,
MIB2, UNC13C, IL5RA, RASL11A, MIEN1, CD8B2, MIIP, DMRTC1, GSC2, CCR3, PCARE, SLC17A8, TMEM89, ISM2, SMIM30, KCNMB1, TNS4, BAHCC1, GH2, SPDYE16, NOTCH2NLB, C1orf116, SELENOH, NES, ATP5MC2,
RGS21, ARID3C, SPATA46, PRR27, GDE1, CDH17, NSMCE1, SCRT2, PDK4, CNTFR, GABRA6, POF1B, DRD2, NCF2, SOX1, KLK4, FAM110D, TBATA, LMOD2, EPHA5, ITCH, CAMK2A, WFDC9, LRRC31
